# FAM236B

Organism: Homo sapiens
Source: Harmonizome dataset CM4AI KOLF21J CRISPRi Gene Perturbation Atlas
Set type: gene perturbation
Association: gene-gene perturbation associations by differential expression of gene A following perturbation of gene B
Measurement: gene expression by RNA-seq

family with sequence similarity 236 member B (NCBI Entrez Gene Database, 100132304)

Increased expression (253):
TNFRSF13B, TRIM15, FGL2, GFRA3, CELA3B, PCDHB8, CNTNAP4, GRXCR2, TCHH, CCNB3, CCDC63, GJB1, PGAM2, BTK, NXPH4, SLC6A4, SLC6A2, SLC6A3, SLC5A7, AKAP14, MS4A4A, SCG2, SACK1A, CELF6, NANOS3,
PRELP, KCNJ1, PDE7B, HBM, STOML1, MMP28, ACOT12, CLCN1, OVCH1, GYS2, HIC1, EVPL, WFDC11, IRX3, SHD, SYCE3, ATP8B4, FETUB, DPYD, LRG1, SLC23A1, ALPK2, UNC45B, SFTPB, ZNF556,
OCM2, EHBP1L1, OR6A2, IRX4, LRTM3, YPEL4, GPR35, PNLIPRP2, OR2T8, LMNTD2, TRIM31, FCMR, ABO, C15orf62, HTR3E, CLEC6A, PLG, SEPTIN14, SMIM41, ZC3H11C, SPMIP3, LINC02798, PVALEF, TMEM238L, SPDYE9,
DUSP29, CGB3, JAML, RTL9, DEPP1, DLK2, LRRC73, TNFRSF17, NXPE2, MAGEB3, STAR, DMP1, PTPRH, PTPRQ, PCDHA7, IZUMO1, TBX20, ARHGDIG, KCNG2, KCNG4, AXDND1, FMR1NB, BLNK, SPAG4, RGS22,
PIWIL2, C1QTNF2, CFAP45, PRRT1, NHLRC1, MSX1, GOLGA6L4, LOX, ESPNL, NOX3, NOX1, CITED1, ERICH6B, EFCAB12, WFDC6, KCTD19, OLFML1, NYX, ANKRD61, KLHDC1, FNDC1, SEMG1, KCNK2, TSNAXIP1, MRLN,
KCNA6, DENND1C, CRYBB3, CTAGE9, NPFFR1, MYLK2, SSC5D, CER1, THBD, SMIM17, NUTM1, SLC31A2, CFAP47, CALR3, ANKRD55, SYNPO, SOSTDC1, NIPAL2, CSDC2, CD53, CLEC4A, CREG2, HSD17B1, TRIM55, PCDHGA4,
MUCL1, ANKRD53, TSPAN32, RGPD5, ZBTB7B, GOLGA8M, HTR4, C10orf90, TMIGD2, ATP6V0D2, AK8, SLITRK3, CD8A, SLC8A3, LST1, MB, RIN1, NAT16, APOL6, ARL11, ABI3, CELA2B, TRPM5, OR4M2, DNAH8,
MSMP, APOF, MPZL2, KCNK15, TLCD2, SULT2B1, MZB1, AOC2, ANGPTL6, SPDYE2B, HSPB2, OR52N2, GOLGA8N, HSPA12B, CMKLR2, TSPAN10, NKX3-1, RMDN1, PGLYRP1, ENOPH1, POLN, SMG8, PCDHA9, ARAP2, OVOL2,
TATDN1, PRKAG2, PCM1, TK2, PDCL2, CPNE5, MFSD6L, UBP1, BSCL2, SDE2, AHRR, RTN3, BICRA, SH3GLB2, BLM, SLC9B1, ZNF365, TIMM8A, PID1, GDPD1, SLC60A1, ALG1L2, SRCIN1, TTC21A, MYOZ1,
TMEM154, DNAAF3, TMEM192, ZFP82, LDHB, ZNF625, STXBP5L, WDR45B, PSMB7, COIL, RUBCN, RIMS1, KATNIP, NPHP3, CNOT3, CDK2AP1, SLC38A4, CHORDC1, NUP62, ATP6V0B, LRFN4, MTA2, WDR33, UBAP2, TFF3,
MTIF3, USP1, PRIM2

Decreased expression (142):
- TMEM278 (transmembrane protein 278)
- KCNJ9 (potassium inwardly rectifying channel subfamily J member 9)
- PAX5 (paired box 5)
- ASB14 (ankyrin repeat and SOCS box containing 14)
- GABRA1 (gamma-aminobutyric acid type A receptor subunit alpha1)
- SLC25A20 (solute carrier family 25 member 20)
- PTGER4 (prostaglandin E receptor 4)
- ABHD14B (abhydrolase domain containing 14B)
- B3GNT4 (UDP-GlcNAc:betaGal beta-1,3-N-acetylglucosaminyltransferase 4)
- MDH1B (malate dehydrogenase 1B)
- PGBD4 (piggyBac transposable element derived 4)
- SERTM1 (serine rich and transmembrane domain containing 1)
- BLOC1S3 (biogenesis of lysosomal organelles complex 1 subunit 3)
- SHBG (sex hormone binding globulin)
- MSANTD1 (Myb/SANT DNA binding domain containing 1)
- DCAKD (dephospho-CoA kinase domain containing)
- PSORS1C2 (psoriasis susceptibility 1 candidate 2)
- DRICH1 (aspartate rich 1)
- IQCJ (IQ motif containing J)
- ACVR1C (activin A receptor type 1C)
- ACP7 (acid phosphatase 7, tartrate resistant (putative))
- MINAR2 (membrane integral NOTCH2 associated receptor 2)
- EEF1AKMT3 (EEF1A lysine methyltransferase 3)
- GUCY1B1 (guanylate cyclase 1 soluble subunit beta 1)
- POM121L2 (POM121 transmembrane nucleoporin like 2)
- GSG1L (GSG1 like)
- IGSF22 (immunoglobulin superfamily member 22)
- BDKRB2 (bradykinin receptor B2)
- KCND1 (potassium voltage-gated channel subfamily D member 1)
- EXOC3L2 (exocyst complex component 3 like 2)
- REC114 (REC114 meiotic recombination protein)
- LEF1 (lymphoid enhancer binding factor 1)
- SLC5A2 (solute carrier family 5 member 2)
- ADAMTS9 (ADAM metallopeptidase with thrombospondin type 1 motif 9)
- EGFL8 (EGF like domain multiple 8)
- LYST (lysosomal trafficking regulator)
- PDGFRL (platelet derived growth factor receptor like)
- GABRQ (gamma-aminobutyric acid type A receptor subunit theta)
- ERICH5 (glutamate rich 5)
- RASL11A (RAS like family 11 member A)
- SPATA16 (spermatogenesis associated 16)
- CPEB3 (cytoplasmic polyadenylation element binding protein 3)
- VSTM1 (V-set and transmembrane domain containing 1)
- ATP10B (ATPase phospholipid transporting 10B (putative))
- NACAD (NAC alpha domain containing)
- CHRNA4 (cholinergic receptor nicotinic alpha 4 subunit)
- F2RL2 (coagulation factor II thrombin receptor like 2)
- APOB (apolipoprotein B)
- RELN (reelin)
- TTC22 (tetratricopeptide repeat domain 22)
- EMILIN1 (elastin microfibril interfacer 1)
- CAGE1 (cancer antigen 1)
- ABTB1 (ankyrin repeat and BTB domain containing 1)
- MMP14 (matrix metallopeptidase 14)
- SETD7 (SET domain containing 7, histone lysine methyltransferase)
- ASH1L (ASH1 like histone lysine methyltransferase)
- SUSD4 (sushi domain containing 4)
- MICOS10 (mitochondrial contact site and cristae organizing system subunit 10)
- CFAP251 (cilia and flagella associated protein 251)
- GTF2E2 (general transcription factor IIE subunit 2)
- PPM1B (protein phosphatase, Mg2+/Mn2+ dependent 1B)
- MTFR1 (mitochondrial fission regulator 1)
- POP4 (POP4 ribonuclease P/MRP subunit)
- MEIS2 (Meis homeobox 2)
- AGPAT3 (1-acylglycerol-3-phosphate O-acyltransferase 3)
- ACTR6 (actin related protein 6)
- TCEAL4 (transcription elongation factor A like 4)
- MYCBPAP (MYCBP associated protein)
- LAMA1 (laminin subunit alpha 1)
- HRH2 (histamine receptor H2)
- UXT (ubiquitously expressed prefoldin like chaperone)
- IMMP2L (inner mitochondrial membrane peptidase subunit 2)
- CCDC167 (coiled-coil domain containing 167)
- ZSCAN23 (zinc finger and SCAN domain containing 23)
- RPL32 (ribosomal protein L32)
- SLC25A18 (solute carrier family 25 member 18)
- EYA2 (EYA transcriptional coactivator and phosphatase 2)
- FOXH1 (forkhead box H1)
- NARF (nuclear prelamin A recognition factor)
- DTNBP1 (dystrobrevin binding protein 1)
- ENC1 (ectodermal-neural cortex 1)
- RPS6KA4 (ribosomal protein S6 kinase A4)
- FBXW12 (F-box and WD repeat domain containing 12)
- AMY2B (amylase alpha 2B)
- HS3ST1 (heparan sulfate-glucosamine 3-sulfotransferase 1)
- SMPD4 (sphingomyelin phosphodiesterase 4)
- MAML2 (mastermind like transcriptional coactivator 2)
- GYG2 (glycogenin 2)
- CD46 (CD46 molecule)
- RPS19BP1 (ribosomal protein S19 binding protein 1)
- BRAF (B-Raf proto-oncogene, serine/threonine kinase)
- TTC1 (tetratricopeptide repeat domain 1)
- EDA2R (ectodysplasin A2 receptor)
- KGD4 (alpha-ketoglutarate dehydrogenase subunit 4)
- LAMA4 (laminin subunit alpha 4)
- C5orf63 (chromosome 5 open reading frame 63)
- DPP7 (dipeptidyl peptidase 7)
- EMX1 (empty spiracles homeobox 1)
- CYP11A1 (cytochrome P450 family 11 subfamily A member 1)
- IFITM3 (interferon induced transmembrane protein 3)
- BRCC3 (BRCA1/BRCA2-containing complex subunit 3)
- TMCO4 (transmembrane and coiled-coil domains 4)
- MAP3K13 (mitogen-activated protein kinase kinase kinase 13)
- CNR1 (cannabinoid receptor 1)
- LIN37 (lin-37 DREAM MuvB core complex component)
- HTR1E (5-hydroxytryptamine receptor 1E)
- MSRB1 (methionine sulfoxide reductase B1)
- GPR18 (G protein-coupled receptor 18)
- IRS4 (insulin receptor substrate 4)
- SKP2 (S-phase kinase associated protein 2)
- MTMR7 (myotubularin related protein 7)
- TSC22D4 (TSC22 domain family member 4)
- CELSR1 (cadherin EGF LAG seven-pass G-type receptor 1)
- VDAC2 (voltage dependent anion channel 2)
- KLHL29 (kelch like family member 29)
- ETFDH (electron transfer flavoprotein dehydrogenase)
- RPL9 (ribosomal protein L9)
- YOD1 (YOD1 deubiquitinase)
- TMEM67 (transmembrane protein 67)
- NXPH2 (neurexophilin 2)
- ZFYVE16 (zinc finger FYVE-type containing 16)
- CFTR (CF transmembrane conductance regulator)
- PSMD1 (proteasome 26S subunit, non-ATPase 1)
- EID1 (EP300 interacting inhibitor of differentiation 1)
- SEC24D (SEC24 homolog D, COPII component)
- BUD23 (BUD23 rRNA methyltransferase and ribosome maturation factor)
- STRN3 (striatin 3)
- TMEM37 (transmembrane protein 37)
- ATP13A1 (ATPase 13A1)
- PAQR7 (progestin and adipoQ receptor family member 7)
- ZYX (zyxin)
- RXYLT1 (ribitol xylosyltransferase 1)
- LYPLAL1 (lysophospholipase like 1)
- KLHDC4 (kelch domain containing 4)
- PRSS3 (serine protease 3)
- CCDC71L (coiled-coil domain containing 71 like)
- MANSC1 (MANSC domain containing 1)
- UVRAG (UV radiation resistance associated)
- RARS2 (arginyl-tRNA synthetase 2, mitochondrial)
- DNAJC13 (DnaJ heat shock protein family (Hsp40) member C13)
- TXLNG (taxilin gamma)
- CDH3 (cadherin 3)
